# CPC006 NCIH508 6H-hdac6 inhibitor isox-10.0

Organism: Homo sapiens
Source: Enrichr library LINCS L1000 Chem Pert
Set type: genes differentially expressed after treatment with a drug or compound
Resource: https://clue.io/

Up-regulated or higher (104):
- ABI2 (abl interactor 2)
- ACKR4 (atypical chemokine receptor 4)
- AKAP10 (A-kinase anchoring protein 10)
- ALAS1 (5'-aminolevulinate synthase 1)
- ALDH7A1 (aldehyde dehydrogenase 7 family member A1)
- ALG12 (ALG12 alpha-1,6-mannosyltransferase)
- ANKRA2 (ankyrin repeat family A member 2)
- ANXA11 (annexin A11)
- APBA1 (amyloid beta precursor protein binding family A member 1)
- APOE (apolipoprotein E)
- ARID1A (AT-rich interaction domain 1A)
- ARIH1 (ariadne RBR E3 ubiquitin protein ligase 1)
- ARSD (arylsulfatase D)
- ART3 (ADP-ribosyltransferase 3 (inactive))
- ASAP3 (ArfGAP with SH3 domain, ankyrin repeat and PH domain 3)
- ATAD2 (ATPase family AAA domain containing 2)
- ATF4 (activating transcription factor 4)
- ATP6V0A2 (ATPase H+ transporting V0 subunit a2)
- ATXN2L (ataxin 2 like)
- B9D2 (B9 domain containing 2)
- BABAM2 (BRISC and BRCA1 A complex member 2)
- BAP1 (BRCA1 associated deubiquitinase 1)
- BBIP1 (BBSome interacting protein 1)
- BEST2 (bestrophin 2)
- BIRC2 (baculoviral IAP repeat containing 2)
- BMP10 (bone morphogenetic protein 10)
- BNIP3 (BCL2 interacting protein 3)
- BPESC1 (blepharophimosis, epicanthus inversus and ptosis candidate 1)
- C11orf71 (chromosome 11 open reading frame 71)
- C1orf35 (chromosome 1 open reading frame 35)
- C2CD2L (C2CD2 like)
- C2orf72 (chromosome 2 open reading frame 72)
- C9ORF38
- CACTIN (cactin, spliceosome C complex subunit)
- CADM4 (cell adhesion molecule 4)
- CAMK2B (calcium/calmodulin dependent protein kinase II beta)
- CAPN9 (calpain 9)
- CAT (catalase)
- CCDC144A (coiled-coil domain containing 144A)
- CCDC59 (coiled-coil domain containing 59)
- CCKBR (cholecystokinin B receptor)
- CCNA1 (cyclin A1)
- CCR1 (C-C motif chemokine receptor 1)
- CD3E (CD3 epsilon subunit of T-cell receptor complex)
- CEP68 (centrosomal protein 68)
- CEP85 (centrosomal protein 85)
- CLEC16A (C-type lectin domain containing 16A)
- CPN2 (carboxypeptidase N subunit 2)
- CPNE6 (copine 6)
- CRISP1 (cysteine rich secretory protein 1)
- CTF1 (cardiotrophin 1)
- CYP39A1 (cytochrome P450 family 39 subfamily A member 1)
- CYP51A1 (cytochrome P450 family 51 subfamily A member 1)
- DNAH3 (dynein axonemal heavy chain 3)
- DR1 (down-regulator of transcription 1)
- ELK1 (ETS transcription factor ELK1)
- EMG1 (EMG1 N1-specific pseudouridine methyltransferase)
- ENSA (endosulfine alpha)
- EXOG (exo/endonuclease G)
- FBXL14 (F-box and leucine rich repeat protein 14)
- FBXO24 (F-box protein 24)
- FOXO4 (forkhead box O4)
- GADD45A (growth arrest and DNA damage inducible alpha)
- GHR (growth hormone receptor)
- GNAQ (G protein subunit alpha q)
- GRK6 (G protein-coupled receptor kinase 6)
- GTF2H3 (general transcription factor IIH subunit 3)
- GZMK (granzyme K)
- HCG4B (HLA complex group 4B)
- IDUA (alpha-L-iduronidase)
- ISOC1 (isochorismatase domain containing 1)
- ITFG1 (integrin alpha FG-GAP repeat containing 1)
- JMJD7 (jumonji domain containing 7)
- KAT8 (lysine acetyltransferase 8)
- KBTBD11 (kelch repeat and BTB domain containing 11)
- KIT (KIT proto-oncogene, receptor tyrosine kinase)
- KRT6B (keratin 6B)
- LEPR (leptin receptor)
- MAP3K4 (mitogen-activated protein kinase kinase kinase 4)
- MLEC (malectin)
- MTMR7 (myotubularin related protein 7)
- NABP2 (nucleic acid binding protein 2)
- NEU2 (neuraminidase 2)
- NPRL3 (NPR3 like, GATOR1 complex subunit)
- NPY (neuropeptide Y)
- NR0B1 (nuclear receptor subfamily 0 group B member 1)
- NR4A2 (nuclear receptor subfamily 4 group A member 2)
- NRG1 (neuregulin 1)
- PAGR1 (PAXIP1 associated glutamate rich protein 1)
- PLS1 (plastin 1)
- PPIG (peptidylprolyl isomerase G)
- PRCP (prolylcarboxypeptidase)
- PROS1 (protein S)
- PTK2B (protein tyrosine kinase 2 beta)
- PTPN21 (protein tyrosine phosphatase non-receptor type 21)
- RAB3GAP2 (RAB3 GTPase activating non-catalytic protein subunit 2)
- STK10 (serine/threonine kinase 10)
- TEDC2 (tubulin epsilon and delta complex 2)
- TJP1 (tight junction protein 1)
- VCAM1 (vascular cell adhesion molecule 1)
- XPNPEP3 (X-prolyl aminopeptidase 3)
- ZNF821 (zinc finger protein 821)
- ZNF83 (zinc finger protein 83)
- ZNF862 (zinc finger protein 862)

Down-regulated or lower (95):
EYA2 ERAP2 SH3BP5 PPIE ALOX5AP DNAH17 HRC ZNHIT6 OXA1L ABHD2 CDH4 HTR3A RECK PRDX6 DSP GPR137 MNAT1 CCZ1 NIPSNAP1 ATP5MG BBIP1 RBM6 FKBP1A SMNDC1 ZNF79
ALX3 DHRS2 CTRB2 ATF5 SLC25A46 OR10J1 DBP RFX5 HTR2C CTNND1 ARAP2 DPP4 FAM149B1 CYP2A7P1 ADM TRMT5 BECN1 DMAC2L FAT1 JMJD6 CRCT1 CCHCR1 GAA BICD2 CADM4
CNOT4 HFE JPT2 ELK4 TEAD3 NRAS CBX3 CAD GHITM MYO1F GGT1 NUS1P3 ATP2C1 TCERG1 IFNA2 ZNHIT3 FXYD7 CHD3 G3BP1 NPRL2 CACYBP NQO2 DAXX ZNF783 FAM171A1
SYNRG EIF2B3 NOX1 CAV1 CCL18 ADRB3 VAV3 ZWILCH NRP2 METRN ZNF787 IHH ICA1 CDKN1C UBE3C TMCO1 ZNHIT2 DOCK6 B3GALT1 UBE2L6
